ZNF595
Homo sapiens, CM4AI KOLF21J CRISPRi Gene Perturbation Atlas, Harmonizome

Up-regulated genes (183):
C15orf62, OTOS, KNG1, OTOR, CFC1, FBXO39, TMPRSS11F, CSNK2A3, COPS3, LRRIQ4, SPINK4, TH, PCDHB8, NR1H2, WNT10B, TBCC, SGCA, SSBP4, FAM81A, PCDHA2, C1orf159, CACNA1E, FOXE1, TAF7L, FGFBP1,
POU5F1B, FAM180A, YIPF7, NLRC3, DPH5, HTR3C, PCDHGA3, CD300E, ZIC4, IL5RA, HMX1, SCRT1, PROK1, TBX10, CA5A, FOXP3, GATA1, SLC38A11, ANGPTL8, CLEC2B, TAS2R5, RFPL1, NEURL3, OR2AJ1, LOC124906010,
PRDM14, RPL37, OR52A1, TBC1D3B, SOHLH1, OR52A5, GPRC5D, FAM162A, IQCF1, MYOC, CASQ2, HTR7, TMEM86A, APOBEC3A, CFAP91, ERICH4, GPR50, NLRP4, RGSL1, CD68, LGSN, SYNGR4, NXPH4, GCM2, CLEC9A,
ARMCX5-GPRASP2, SLC4A10, SPATA31H1, C1QL4, FAAP24, PIWIL1, GABRG3, NTNG2, DPEP2, OSBPL11, VTCN1, CLCA2, FIGLA, SAG, C5orf52, MIA2, OSBPL9, GLT6D1, POTEC, PUS7L, F2, TMPRSS3, DNASE2B, CFHR5, GIMAP8,
ZHX2, ZNF461, C6, SLC9A2, NUGGC, CLEC7A, SGCG, GPR20, RIIAD1, DLL4, CPLX3, ARMH2, TANK, CIBAR2, AIFM3, LPAR3, TMEM156, SERPINB7, BOLL, RTN4RL1, AVPR1A, ADAM18, DGCR6, PRG2, NEU1,
ULK4, VAX2, CCDC198, PALB2, CSF3R, GSG1L2, PGC, CRYAA, ALX4, SLC4A3, NLRP14, RNF7, CYP2A6, HSDL1, KRT80, SERPINA6, CTC1, NEUROD1, ADAM12, EDN2, OR10G3, PTH1R, LIPJ, LOC124903317, ITIH2,
SPDEF, TAS2R9, OVOL3, PIK3CG, MKRN3, NPAS4, NOA1, FAM81B, GP1BB, RFPL3, SPDYC, CSNK2A1, IQGAP3, SLC9A3, CIMAP1D, PPP1R12B, MC5R, SLC36A2, GAB4, OPHN1, KRT20, RSAD2, TCF21, SAMD5, CYP7A1,
IGFL2, CYB561, LYLDT1, FBXO40, H3-5, ASB10, SLC25A38, KL
